Set: (R)-Verapamil (hydrochloride)_CHP-212
Species: Homo sapiens
Database: Harmonizome dataset Tahoe Therapeutics Tahoe 100M Perturbation Atlas
Description: (R)-Verapamil (hydrochloride) perturbation in CHP-212 cell line (Tahoe Therapeutics)
Set type: drug perturbation
Association: gene-drug perturbation associations by differential expression of gene following drug perturbation
Measurement: gene expression by RNA-seq

Increased expression (100):
- IGF2 (insulin like growth factor 2)
- FMN1 (formin 1)
- VCL (vinculin)
- TLE4 (TLE family member 4, transcriptional corepressor)
- PTPRD (protein tyrosine phosphatase receptor type D)
- NFAT5 (nuclear factor of activated T cells 5)
- LGR5 (leucine rich repeat containing G protein-coupled receptor 5)
- DST (dystonin)
- ZSWIM6 (zinc finger SWIM-type containing 6)
- STAT3 (signal transducer and activator of transcription 3)
- AKAP12 (A-kinase anchoring protein 12)
- PLPP1 (phospholipid phosphatase 1)
- EGR1 (early growth response 1)
- TPST1 (tyrosylprotein sulfotransferase 1)
- PLAT (plasminogen activator, tissue type)
- IGFBP3 (insulin like growth factor binding protein 3)
- VMP1 (vacuole membrane protein 1)
- ITPRID2 (ITPR interacting domain containing 2)
- TIMP3 (TIMP metallopeptidase inhibitor 3)
- FNDC3A (fibronectin type III domain containing 3A)
- GLCCI1 (glucocorticoid induced 1)
- PDE3A (phosphodiesterase 3A)
- MEIS2 (Meis homeobox 2)
- PSD3 (pleckstrin and Sec7 domain containing 3)
- ANTXR1 (ANTXR cell adhesion molecule 1)
- SIK2 (salt inducible kinase 2)
- CTNNB1 (catenin beta 1)
- FN1 (fibronectin 1)
- FERMT2 (FERM domain containing kindlin 2)
- ADAMTS1 (ADAM metallopeptidase with thrombospondin type 1 motif 1)
- FNBP1 (formin binding protein 1)
- RIGI (RNA sensor RIG-I)
- FAM107B (family with sequence similarity 107 member B)
- KLHL13 (kelch like family member 13)
- ARIH1 (ariadne RBR E3 ubiquitin protein ligase 1)
- STK38L (serine/threonine kinase 38 like)
- BPTF (bromodomain PHD finger transcription factor)
- HOMER1 (homer scaffold protein 1)
- MYO1E (myosin IE)
- NPAS2 (neuronal PAS domain protein 2)
- PDE10A (phosphodiesterase 10A)
- SLIT2 (slit guidance ligand 2)
- STC1 (stanniocalcin 1)
- RGS4 (regulator of G protein signaling 4)
- ACTN1 (actinin alpha 1)
- ADGRL2 (adhesion G protein-coupled receptor L2)
- DIAPH2 (diaphanous related formin 2)
- LINGO2 (leucine rich repeat and Ig domain containing 2)
- ZC3HAV1 (zinc finger CCCH-type containing, antiviral 1)
- HSP90AB1 (heat shock protein 90 alpha family class B member 1)
- NR4A3 (nuclear receptor subfamily 4 group A member 3)
- ZBTB20 (zinc finger and BTB domain containing 20)
- INTS6 (integrator complex subunit 6)
- ARID5B (AT-rich interaction domain 5B)
- ATM (ATM serine/threonine kinase)
- RASSF8 (Ras association domain family member 8)
- PHLPP1 (PH domain and leucine rich repeat protein phosphatase 1)
- CTNND1 (catenin delta 1)
- SFTPA2 (surfactant protein A2)
- PDE4D (phosphodiesterase 4D)
- IRS1 (insulin receptor substrate 1)
- THBS1 (thrombospondin 1)
- GAB2 (GRB2 associated binding protein 2)
- RAP1B (RAP1B, member of RAS oncogene family)
- MMAB (metabolism of cobalamin associated B)
- NRIP1 (nuclear receptor interacting protein 1)
- ITPR2 (inositol 1,4,5-trisphosphate receptor type 2)
- MAGI2 (membrane associated guanylate kinase, WW and PDZ domain containing 2)
- ROBO2 (roundabout guidance receptor 2)
- MCL1 (MCL1 apoptosis regulator, BCL2 family member)
- DGKH (diacylglycerol kinase eta)
- ERRFI1 (ERBB receptor feedback inhibitor 1)
- CTSB (cathepsin B)
- DNMBP (dynamin binding protein)
- HDX (highly divergent homeobox)
- RAD51B (RAD51 paralog B)
- SNAP25 (synaptosome associated protein 25)
- HDAC4 (histone deacetylase 4)
- STAT1 (signal transducer and activator of transcription 1)
- PCDH7 (protocadherin 7)
- CEMIP2 (cell migration inducing hyaluronidase 2)
- CEP112 (centrosomal protein 112)
- ITGA1 (integrin subunit alpha 1)
- ITPKB (inositol-trisphosphate 3-kinase B)
- DUSP10 (dual specificity phosphatase 10)
- SETBP1 (SET binding protein 1)
- MGAT5 (alpha-1,6-mannosylglycoprotein 6-beta-N-acetylglucosaminyltransferase)
- VEGFA (vascular endothelial growth factor A)
- KHDRBS3 (KH RNA binding domain containing, signal transduction associated 3)
- KCTD16 (potassium channel tetramerization domain containing 16)
- JUN (Jun proto-oncogene, AP-1 transcription factor subunit)
- MACROD2 (mono-ADP ribosylhydrolase 2)
- SLC38A2 (solute carrier family 38 member 2)
- SYT1 (synaptotagmin 1)
- RPS4X (ribosomal protein S4 X-linked)
- PTPRK (protein tyrosine phosphatase receptor type K)
- SPARC (secreted protein acidic and cysteine rich)
- FRMD6 (FERM domain containing 6)
- RBBP6 (RB binding protein 6, ubiquitin ligase)
- TBC1D22A (TBC1 domain family member 22A)

Decreased expression (100):
DDX1 NRG1 LPIN1 HSP90B1 PTMA NALF1 TRIB2 CADM2 COL1A1 VIM GULP1 AHNAK HNRNPU IL1RAPL1 RBM25 GOLGA4 MAP1B KPNB1 KCNQ5 DTNA PTK2 SPAG9 RPL23 QKI DDX5
TAF1D SLC8A1 RBMS3 TMSB10 DHX9 RPS6 DSCAM NUCKS1 KMT2C B3GALT1 LOC112694756 EEF2 WDR45B EIF3A HMGB2 HSPA5 COPA ZFAND3 HNRNPH1 BMPR2 GPC5 DLC1 PICALM HELZ EGLN1
RPL19 FOXK2 MAML2 UNC5C PKM BIRC6 RAB1A CADM1 TENM2 KLHL5 HSP90AA1 USP3 PTPN13 CDH2 COL3A1 P4HB H3-3B DDX17 CDC27 ANKRD17 HDLBP BCAT1 AKT3 LUC7L3 PHLDA1
ARID4B XPO1 ACACA PRKDC LRBA BAZ2A DLG1 CCND1 CEMIP SETD5 PDZRN3 MNAT1 REV3L CMSS1 CDH13 EIF4A2 BRWD1 NPAS3 NAMPT NEMF PCDH9 MAP3K2 CUX1 COPS2 TTC3
